Gene list: CRCGN015_MCF10A_48H:E23
Species: Homo sapiens
Database: Harmonizome dataset Carcinogenome Chemical Perturbation Carcinogenicity Signatures
Description: norethindrone 33.36 um perturbation at 48 h in MCF10A (Carcinogenome)
Set type: small molecule perturbation
Association: gene-small molecule perturbation associations by differential expression of gene following small molecule perturbation
Measurement: gene expression by L1000 assay

Increased expression (7):
AXIN1, CASP2, IKBKE, MTA2, ZNF761, ZNF211, SH3BP1

Decreased expression (10):
HEATR1, KRT14, VIM, TBCE, TSC22D3, GGPS1, TIMM9, RBM34, LOC124907782, ZNF165
